Organism: Homo sapiens
Source: Harmonizome dataset Carcinogenome Chemical Perturbation Carcinogenicity Signatures
Set type: small molecule perturbation
Association: gene-small molecule perturbation associations by differential expression of gene following small molecule perturbation
Measurement: gene expression by L1000 assay

Increased expression (24):
- NUDT9 (nudix hydrolase 9)
- GSTZ1 (glutathione S-transferase zeta 1)
- ABCC5 (ATP binding cassette subfamily C member 5)
- CIAO3 (cytosolic iron-sulfur assembly component 3)
- HERC6 (HECT and RLD domain containing E3 ubiquitin protein ligase family member 6)
- INPP4B (inositol polyphosphate-4-phosphatase type II B)
- MAMLD1 (mastermind like domain containing 1)
- BZW2 (basic leucine zipper and W2 domains 2)
- NMU (neuromedin U)
- KCNK1 (potassium two pore domain channel subfamily K member 1)
- ALDOC (aldolase, fructose-bisphosphate C)
- TIAM1 (TIAM Rac1 associated GEF 1)
- ATP11B (ATPase phospholipid transporting 11B (putative))
- PIH1D1 (PIH1 domain containing 1)
- NFATC4 (nuclear factor of activated T cells 4)
- COQ8A (coenzyme Q8A)
- IQGAP1 (IQ motif containing GTPase activating protein 1)
- SPTAN1 (spectrin alpha, non-erythrocytic 1)
- NSDHL (NAD(P) dependent 3-beta-hydroxysteroid dehydrogenase NSDHL)
- POLR2B (RNA polymerase II subunit B)
- SHB (SH2 domain containing adaptor protein B)
- EPHA3 (EPH receptor A3)
- EMC8 (ER membrane protein complex subunit 8)
- AIFM1 (apoptosis inducing factor mitochondria associated 1)

Decreased expression (29):
CASP7, GDF15, POLR2I, ZNF586, HSD17B11, TARBP1, EIF5, RGS2, WASHC4, ZNF134, YME1L1, PCNA, NR2F6, IER3, PSENEN, HLA-DMA, ZW10, TMEM176A, NFYB, TBCB, PHF21A, SRSF9, ZNF329, RNF167, EGLN3,
ENPEP, LSM5, NNMT, SNCA

Gene list: CRCGN011_HEPG2_24H:K24
p-chloroaniline 1.26 um perturbation at 24 h in HEPG2 (Carcinogenome)
